# BRD-K16044155

Organism: Homo sapiens
Source: Harmonizome dataset LINCS L1000 CMAP Chemical Perturbation Consensus Signatures
Set type: small molecule perturbation
Association: gene-small molecule associations by differential expression of gene following small molecule perturbation
Measurement: gene expression by L1000 assay

Increased expression (226):
NME1, CDHR5, LEP, TRIM9, MEGF8, ZNF14, CITED1, TSN, IGSF9B, ZNF79, AP1B1, ERH, MATN2, ZNF226, POU3F2, ABCG2, CCDC57, C10orf88, SPATA7, ZNF221, FKBP4, CYP17A1, POM121L9P, COQ4, CNTN1,
FOXD1, INHBB, HESX1, FGF4, HDHD3, GGT5, ZP2, IFT57, PTCH1, CTNNB1, GEMIN2, SLC67A1-AS, RNF186, GINS1, CENPX, DCTPP1, RFNG, NETO2, BLTP2, KDM4B, SLC3A1, DNMT3L, PTPRK, SLC16A6, BCO1,
BAALC, ZNF107, SNRPN, METTL1, DEPDC5, LRIG2, ACOT11, FDXR, BRD3OS, DOCK3, SORCS3, HLA-DRA, KRT85, ADGRL3, ZNF614, ZNF23, MTCL2, CCDC85C, CSNK1D, NPY2R, KRTAP2-4, DDT, ZSCAN2, EDEM2, BTNL8,
GPS1, DENND5B, DDX52, EXOG, ELP3, H2BC5, RMND1, MRPS7, PHYH, SHMT1, DZIP1, KLHDC8A, CHST5, NHERF1, TRMU, NRXN1, ETV1, NFIB, AK4, PROCR, RPL19, GLOD4, CYBC1, SRSF6, LGALSL,
SIRT7, HDAC4, MT1F, TAF13, ZNF35, FPGT, CYP2U1, TMEM147-AS1, C1QBP, OSGEP, RPP14, RPS17, DCXR, SHC3, SNRPD1, PAFAH1B3, HNRNPH1, PIWIL2, MAP3K9, DAZAP2, CADM4, NT5C, SMARCB1, B4GALNT1, SEMA4G,
POLR2J2, ZSCAN9, EXOSC2, TRAPPC13, WLS, SPINK5, DPEP2, LINS1, TPI1, ZNF354A, VENTX, ADAT1, SEC14L1P1, ATP1B2, CRYBB2P1, PHACTR4, CES3, LAMB4, ZNF484, ZKSCAN7, SLC50A1, AP4S1, YEATS4, OXLD1, ABHD14A,
CYB5B, CLEC2D, NRXN2, ABCC3, MAN2B1, SLC35F6, ANKFY1, CYB561D2, B3GALT5, ELAC1, CHCHD2, PHF7, PRDM9, SFXN1, ZNF395, CACNB1, CABIN1, ARL14, TFF1, NOVA1, YWHAZ, PPARD, CCZ1B, P2RX6, MMP15,
VGF, PTPRG, IKBKB, GPD2, CCNJL, PHEX, RGS20, ELP5, FHIP2B, PPP5C, PPP1CB, CCR6, IFT22, LHX2, ACADS, ADAM17, DMRT1, DUS2, FCMR, EYA2, FANCA, RBBP5, IGFBP3, ZNF696, ADIPOQ,
LYRM2, ZMAT5, DGKG, EN2, BMP4, WWC1, SMG7, AKT1, SNORA21, SHCBP1, SEC61G, PFAS, GCNT3, CCT8L2, ZNF180, C17orf75, NBEA, ZBTB44, MID1, HAUS7, NPY6RP, SI, VPS72, CDK4, MT1HL1,
NRG2

Decreased expression (176):
SRD5A1, SEM1, TBC1D4, KIT, HSP90B2P, ADAMTS1, GADD45B, N4BP1, CD46, AGPAT1, STK25, ITGB5, TMEM131L, INTS6, ARHGAP26, WAPL, SRPK1, ACTA1, COL5A2, NINJ2, KLC1, PTTG1IP, ATP2C1, TAP1, TJP2,
PIK3R4, PICALM, ACTN3, FNBP1, EPRS1, LTA4H, SERPINI1, CDC37L1, SETD3, BLTP3B, TNFRSF1B, CEL, MYOZ1, HDAC5, DDR1, CUL3, CRLF1, CDK13, EFNA1, ELOA, TMEM87A, COBLL1, TNFAIP3, PRSS1, SRPK3,
HDLBP, CEP55, ST6GALNAC5, TAP2, PLAA, PLEKHO2, SH3BP4, CCDC81, FXR1, TNFAIP6, DSP, LMO7, FPR1, DNAJC9, SLC22A1, KCMF1, C2, PRUNE1, ESRP2, HAS1, DEPP1, COMP, IGF2R, EPYC, HAUS3,
IRF6, UAP1, PSIP1, FBXO42, CUL7, RIPOR2, AOAH, PLAG1, ERCC6L, CAB39, CEP104, DRC11, ZNF668, PHF3, MYCL, DOK2, ITGBL1, F11R, PPP2CA, MON1B, GLO1, FAM8A1, P2RY13, TMED7, OTUD4,
CDR2, NKX2-2, CORO1A, TP53BP2, AFG2B, RAB35, IDO1, MMRN1, TTN, XCL1, TUBB1, NDEL1, VAMP3, CENPE, CRY2, MYOD1, EFHD1, VAMP7, LGR5, FAM171A1, CLEC1B, CHN2, CCL11, RBPJ, SLC34A1,
SELP, KCNC2, KCNS3, CYTIP, CDC42EP2, RNF44, FAM53C, ZFAND5, FLOT1, VAPA, RIPK2, SMARCAL1, CBR1, RCL1, MVB12B, LETMD1, IFITM1, ZDHHC18, PTPRN, TTR, HSD17B12, AGFG1, KMT5B, PCSK2, NCF1C,
RALBP1, GSPT2, OLFML3, YTHDF3, ARPC2, MAG, FCN1, ZNF710, HSPA2, DHX15, DDX50, HSPA1A, JCAD, FSTL1, LMNA, MTCH1, RNF34, ZNF451, KLKB1, CEACAM6, ANAPC5, LARP4, MORC3, MBNL1, CDC5L,
MMP1
